# CRCGN016_MCF10A.WT.HP_24H:P19

Organism: Homo sapiens
Source: Harmonizome dataset Carcinogenome Chemical Perturbation Carcinogenicity Signatures
Set type: small molecule perturbation
Association: gene-small molecule perturbation associations by differential expression of gene following small molecule perturbation
Measurement: gene expression by L1000 assay

o,o-dimethyl s-[2-(methylamino)-2-oxoethyl] dithiophosphate 101.04 um perturbation at 24 h in MCF10A.WT.HP (Carcinogenome)

Increased expression (15):
- CNRIP1 (cannabinoid receptor interacting protein 1)
- TBPL1 (TATA-box binding protein like 1)
- CASP7 (caspase 7)
- ZMIZ1 (zinc finger MIZ-type containing 1)
- OLFML2B (olfactomedin like 2B)
- ZNF586 (zinc finger protein 586)
- FGFR4 (fibroblast growth factor receptor 4)
- ZNF587B (zinc finger protein 587B)
- LGMN (legumain)
- TPD52L2 (TPD52 like 2)
- CAMSAP2 (calmodulin regulated spectrin associated protein family member 2)
- CGRRF1 (cell growth regulator with ring finger domain 1)
- PRELID3B (PRELI domain containing 3B)
- GATA2 (GATA binding protein 2)
- TUBA3E (tubulin alpha 3e)

Decreased expression (16):
- ITGAE (integrin subunit alpha E)
- MLEC (malectin)
- P2RX5 (purinergic receptor P2X 5)
- TAC4 (tachykinin precursor 4)
- CCDC86 (coiled-coil domain containing 86)
- GDF15 (growth differentiation factor 15)
- CD320 (CD320 molecule)
- IFRD2 (interferon related developmental regulator 2)
- TRAP1 (TNF receptor associated protein 1)
- STXBP2 (syntaxin binding protein 2)
- HAT1 (histone acetyltransferase 1)
- MAGI1 (membrane associated guanylate kinase, WW and PDZ domain containing 1)
- TMEM115 (transmembrane protein 115)
- MAPKAPK3 (MAPK activated protein kinase 3)
- FBXO7 (F-box protein 7)
- ADH5 (alcohol dehydrogenase 5 (class III), chi polypeptide)
